GSE178340 1 V 6 CARFILZOMIB HUMAN
Homo sapiens, Enrichr library RummaGEO DrugPerturbations 2025

Study: GSE178340
Set type: genes differentially expressed after treatment with a drug or compound
Resource: https://rummageo.com/

Up-regulated or higher (544):
AAK1, ABCB6, ABHD12, ABL2, ACACA, ACADVL, ACSL1, ACSL3, ACSM5, ACSS1, AGPAT5, AIFM2, AIM2, AKAP9, ALG3, AMPD1, AMZ2, ANKRD11, ANXA6, ANXA7, AP1G1, APOBEC3B, APOBEC3C, APOL1, APOL2,
APOL3, AQP3, ARAP1, ARF1, ARF4, ARHGAP30, ARHGAP45, ARHGAP9, ARHGEF12, ARHGEF2, ARID1A, ARID4B, ARIH2, ARL6IP5, ARLN, ARPC2, ASB2, ASF1A, ATG13, ATM, ATOX1, ATP10D, ATP13A2, ATP6V0A1, ATP6V1A,
ATP6V1G1, B2M, B4GALNT1, B4GALT3, BAK1, BAZ2A, BCKDHA, BCL2, BIRC3, BMF, BST2, BTN2A2, BTN3A1, BTN3A2, C2orf76, C6orf62, CAB39, CABLES1, CALCRL, CALR, CARS1, CBX6, CCDC117, CCDC69, CCDC88C,
CCL3L1, CCNG1, CCPG1, CCT3, CD200R1, CD38, CD46, CDK6, CEACAM1, CEND1, CEP97, CFLAR, CGN, CHCHD10, CHRM3, CHST15, CIB1, CLCN3, CLPTM1L, CLU, COPA, COPS6, CORO7-PAM16, COX7A2, CPEB3,
CPEB4, CPNE5, CREB3L2, CREB3L3, CRYBB1, CSDE1, CTSB, CTSD, CTSO, CTSZ, CXCR4, CYB5R1, CYP26A1, CYP2B6, DCTN4, DDI2, DDIT4, DENND2C, DESI2, DGKG, DLG1, DNAJC16, DPEP3, DST, DSTYK,
DUSP5, DYNC1H1, ECPAS, EDEM3, EEF1A1, EEF1B2, EEF2, EFEMP1, EHBP1L1, EIF2AK1, EIF3I, EIF4B, ELOVL5, ENC1, EPRS1, ERAP1, ERAP2, ERN1, ERP29, EVI2A, EXTL2, FAM117A, FAM3C, FASN, FBXO25,
FBXO32, FCMR, FKBP11, FLNB, FLYWCH1, FMR1, FNBP1, FRMD4B, FZD9, G6PC3, GABARAPL1, GALM, GALNT2, GARS1, GATD3, GBP4, GCSAM, GFM2, GHDC, GJA1, GLG1, GLRX, GNAS, GNPDA1, GNS,
GOLM1, GOSR2, GSR, GSTP1, GTF3A, GUCY1B1, GZF1, HELB, HIGD1A, HINT1, HIPK2, HLA-A, HM13, HMG20A, HNRNPLL, HOOK3, HSD17B12, HSDL2, HSF4, HSPA4, HSPA5, HSPD1, HYCC1, HYOU1, IARS1,
IBTK, IDH1, IDH2, IFIH1, IGFBP3, IKZF1, IKZF3, IL2RG, INPP4A, INSIG1, INTS13, IRAK1, IRAK2, IRF1, ISCU, ITFG1, ITGA3, ITGAL, ITGB7, ITPK1, JAG1, JAKMIP2, KANSL3, KAT6B, KCNJ4,
KCNN3, KIFAP3, KLF10, KLF2, KLHL21, KLHL24, KLHL6, KY, LARP1, LARS1, LASP1, LCA5, LCAT, LDLR, LEFTY2, LHFPL2, LIMD1, LIMS1, LITAF, LMAN1, LOC112694756, LPXN, LRBA, LRP12, LSP1,
LTAP1, LZTFL1, MACF1, MAF, MAN1A1, MAN2B1, MAP3K1, MAP3K5, MAPKAPK2, MARCHF5, MB21D2, MCL1, MED13, MEF2D, MFGE8, MFNG, MPPED2, MROH1, MSMO1, MSN, MTDH, MTURN, MXI1, MYC, MYCBP2,
MYO5A, MYO6, MYOM2, MZB1, NACA, NAP1L1, NAP1L2, NAPB, NAPSA, NBPF10, NBPF14, NCOA7, NECTIN1, NHERF1, NIBAN1, NIPAL3, NMT1, NOL6, NOMO1, NOTCH2, NOTCH2NLB, NPLOC4, NR1D2, NUAK2, NUDT4,
NUGGC, NUP210, NXPE3, OAS1, OAS2, OAS3, OR3A2, ORAI2, ORMDL3, OTUD4, P4HA1, P4HB, PABPC4, PACS1, PCDHB16, PDCD4, PDE3A, PDIA3, PDP2, PEAK1, PHACTR1, PHKA1, PHKB, PIGY, PIK3IP1,
PIR, PLAAT4, PLEK, PLEKHG7, PLEKHM1, POLR1A, POLR3D, POLR3E, POMP, PPA1, PPFIBP2, PPP1R15A, PPP1R2, PPP3CC, PRDM1, PRELID1, PRICKLE2, PRKCB, PRMT2IP, PRR15, PSMA1, PSMB2, PSMB4, PSMB6, PSMB7,
PSMC4, PSMD1, PSMD11, PSMD13, PSMD14, PSMD2, PSMD3, PSME4, PTPN6, PYCR1, PYCR2, PYGB, PYURF, RAB24, RAB5IF, RABGAP1L, RACK1, RARA, RASSF2, RASSF3, RBM38, RETREG3, REXO2, RFX5, RIOX2,
RNF10, RNF187, RNF207, RNPEPL1, RPL13A, RPL14, RPL17-C18orf32, RPL18, RPL19, RPL21, RPL23, RPL27, RPL29, RPL3, RPL32, RPL34, RPL37, RPL4, RPL6, RPL7, RPL7A, RPLP0, RPLP1, RPN1, RPS11,
RPS12, RPS14, RPS15, RPS15A, RPS16, RPS17, RPS18, RPS19, RPS2, RPS20, RPS23, RPS25, RPS27, RPS27A, RPS3, RPS4X, RPS5, RPS8, RRP12, RSL24D1, RUSF1, SACM1L, SAMD9L, SAR1B, SCD,
SCNN1G, SCPEP1, SDC1, SDE2, SEC11C, SEC14L1, SEC61A1, SELENOP, SEMA4B, SEPTIN1, SERINC2, SETX, SF3B2, SFTPA2, SFXN4, SH2B1, SH2B2, SHB, SHC1, SLC12A4, SLC1A5, SLC25A20, SLC7A11, SLC9A9, SLIT3,
SLMAP, SMAD7, SMCHD1, SMPDL3A, SND1, SNX18, SOCS3, SORBS1, SPATC1L, SPECC1, SQSTM1, SREBF1, SRGN, SRI, SRPRB, SRSF8, SRXN1, SSR1, SSR3, SSR4, ST3GAL1, ST3GAL2, STARD7, STK17A, STPG2,
SULF2, SURF4, TAFA5, TALDO1, TATDN1, TBC1D1, TCN2, TCTA, TFAP2C, TKT, TMCC2, TMEM135, TMEM178B, TMEM182, TMEM255A, TMEM259, TMEM268, TMT1A, TMTC1, TMTC2, TNFRSF13B, TNFRSF17, TNIP1, TNRC6B, TOM1L2,
TOMM70, TOP2B, TPCN1, TPD52, TPT1, TRIB1, TRIM31, TRIP11, TRRAP, TSPAN18, TXN2, TXNRD1, UAP1, UBB, UBC, UBE2E1, UBE2G1, UBE2J1, UBE2L6, UBR2, UBR4, UBXN4, UCHL1, UFSP2, UGGT1,
UNC13B, USP33, USP38, VAV3, VHL, VPS51, WARS1, WHRN, XBP1, YARS1, YWHAG, ZBTB24, ZC3H12A, ZDHHC18, ZFAND5, ZKSCAN1, ZNF3, ZNF37A, ZNF740

Down-regulated or lower (543):
ABI1 ACOXL ACTR2 ADA2 ADAM10 ADAMTS15 ADAMTS2 ADCK2 AHNAK ALCAM ALYREF ANKRD12 ANLN ANP32B ANP32E ANXA5 APBA2 ARHGAP11A ARHGAP18 ARHGAP19 ARHGAP23 ARHGAP6 ARID5B ARL6IP1 ASF1B
ASPM ATAD2 ATAD5 ATP13A3 ATP1A4 ATP8B2 AURKB AUTS2 BARD1 BASP1 BCAP29 BCL2L1 BDH1 BIRC5 BLM BRCA1 BSG BTG2 BUB1 C12orf75 CADM1 CALM1 CAP1 CASP2 CASP8AP2
CAV1 CAV2 CBLN2 CBX3 CBX5 CCDC14 CCDC15 CCDC50 CCL3 CCNA2 CCNB1 CCNB2 CCND2 CCNF CCNL1 CCSAP CD28 CD48 CD9 CDC25A CDC45 CDC6 CDC7 CDCA2 CDCA5
CDCA7 CDCA8 CDK1 CDK2 CDK5RAP2 CDV3 CELF2 CENPE CENPF CENPH CENPN CEP128 CEP55 CERK CFH CHAF1A CHAF1B CHEK1 CHSY1 CHTF18 CKAP2 CKAP2L CKAP5 CLIC1 CLN6
CLSPN CNTN1 CREBZF CREG1 CSTB CTDSPL DAPK1 DBF4 DCC DCK DCP2 DDX17 DDX39B DDX3X DDX5 DEK DENND11 DEPTOR DGCR8 DHFR DHX9 DKK1 DLGAP5 DNAJC13 DNAJC9
DNMT1 DOCK4 DOK3 DONSON DPF3 DPYSL2 DSCC1 DSPP DTL DUT E2F2 E2F7 E2F8 ECT2 EDEM1 EMB EML6 ENO2 EPB41L1 EPB41L2 ERI1 ESCO2 ETS1 EXO1 EXOSC8
EZH2 FAM107B FAM111A FAM111B FANCI FARP1 FAT1 FBXO45 FCHO2 FCHSD2 FEM1B FEN1 FIGNL1 FKBP5 FN1 FOXM1 FUS FZD6 GAS2L3 GAS6 GEN1 GINS3 GINS4 GJB2 GLDC
GLUL GMPS GOLGA8A GPATCH11 GPRIN3 GPSM2 GRK2 GRN GTF2A1 GTSE1 GYG1 H2AX H2AZ1 H2AZ2 H3-3B HAT1 HAUS2 HDGF HELLS HEMGN HLA-E HMCES HMGA1 HMGB1 HMGB2
HMGB3 HMGN1 HMGN2 HNRNPA1 HNRNPA2B1 HNRNPA3 HNRNPD HNRNPF HNRNPH1 HNRNPH3 HNRNPU HOOK1 HP1BP3 HRH2 ID2 IGF2BP2 IL16 IL6R IL6ST INCENP IQGAP1 IQGAP2 IRAG2 IRF4 ITGA6
ITGA8 ITGB8 ITM2C IVNS1ABP KANK2 KBTBD8 KCNH8 KCNQ3 KHSRP KIAA0930 KIF11 KIF14 KIF15 KIF18A KIF18B KIF20A KIF20B KIF23 KIF2C KIF4A KIFC1 KLF6 KNL1 KNTC1 KPNA2
KPNB1 LAMP5 LAPTM5 LDHA LDLRAD4 LGI2 LMNB1 LPCAT1 LRIG1 LRRC40 MACC1 MAD2L1 MAL2 MAP3K21 MAPK13 MARCHF6 MARCKS MCM3 MCM4 MCM5 MCM6 MCM7 MCMBP MCUB MDFIC
MED13L MEF2C MELK MIA3 MIS18A MIS18BP1 MKI67 MMS22L MOB1A MSH2 MSH6 MTA2 MTCL1 MTMR10 MTUS1 MYBL2 MYH10 MYL12A MYL12B MYL6 MYO1D MYO5B MYO5C NASP NCAPD2
NCAPG NCAPG2 NCAPH NDC80 NDUFV2 NEK2 NEMP1 NIN NIPA1 NONO NPNT NSD2 NUCKS1 NUDT21 NUF2 NUP107 NUP205 NUP50 NUP93 NUSAP1 OBI1 OGFRL1 ORC6 OXCT1 PABPC1
PAQR4 PAQR8 PARP1 PBRM1 PCDH1 PCLAF PCM1 PCNA PCP4 PDPK1 PER2 PHF19 PHF2 PHLDA1 PI4K2B PKP4 PLEKHO1 PLK1 PLK2 PLK4 PLXNC1 PM20D2 PNN PNRC2 POLK
POLR1A PON1 POTEF PPP1R16B PRKD3 PROX1 PRPF40A PRPS2 PRR11 PSIP1 PTBP1 PTBP3 PTK2B PTPN18 PTPRD PTPRG PXDN PXMP2 QKI RAB11FIP1 RAB27A RAB33B RAB36 RAB3IP RACGAP1
RAD21 RAD51 RAD51D RAD54L RAI1 RAP1B RAP2B RAPH1 RASGRP3 RAVER2 RBBP7 RCC2 RDH13 RGS1 RHOA RHOC RMI2 RNF138 RRM1 RRM2 RSRP1 S100A11 SAE1 SEL1L SEMA4A
SEMA5A SEPTIN10 SEPTIN11 SEPTIN6 SEPTIN7 SEPTIN8 SERBP1 SESTD1 SET SF3B4 SFT2D2 SGK1 SGO2 SHCBP1 SHMT1 SIMC1 SKA1 SKA2 SLAIN1 SLAMF7 SLBP SLC10A3 SLC25A15 SLC25A40 SLC25A5
SLC38A2 SLC44A1 SLF1 SLF2 SLFN11 SLFN13 SMC1A SMC3 SMC4 SMC5 SNTB2 SNX5 SORT1 SOWAHC SOX2 SP3 SPAG5 SPARC SPC25 SPINT1 SPNS1 SPRED2 SPTBN1 SREK1 SRGAP2B
SRRM1 SRRM2 SRRT SRSF10 SRSF4 SRSF7 SSRP1 ST3GAL6 ST6GAL1 STAU2 STBD1 STIL STK17B STK38L STMN1 STRBP SUB1 SULF1 SUMO2 SVIP TACC1 TACC3 TBL1XR1 TCAF1 TCF19
TCHH TEC TENT5C TEX9 TFDP1 TIAM1 TIMELESS TIMP2 TJP1 TJP2 TMCC3 TMEM106C TMEM156 TMOD1 TMOD3 TMPO TMSB4X TNFAIP3 TNFAIP8 TOP2A TOPBP1 TPM3 TPM4 TPX2 TRA2B
TRAM2 TRIM59 TRIP13 TROAP TSPAN7 TTC31 TTK TUBA1B TUBA1C TUBB TUBB4B TXNDC5 TYMS UBA2 UBE2C UGP2 UGT2B17 UHRF1 UNC93B1 UNG UPF3A USB1 USP1 UXT VANGL1
VIM VPS35 VPS72 WDFY2 WDR1 WDR41 WDR76 WEE1 XRCC2 XRCC5 YWHAB YWHAH YWHAZ ZFP36L2 ZGRF1 ZNF107 ZNF215 ZWINT
